# SA-1459291

Organism: Homo sapiens
Source: Enrichr library LINCS L1000 Chem Pert Consensus Sigs
Set type: genes differentially expressed after treatment with a drug or compound
Resource: https://maayanlab.cloud/sigcom-lincs/#/Download

Up-regulated or higher (244):
HNRNPF, RAB38, SAP30, CHN1, PTHLH, CAV2, SULF1, NPR3, DDX3X, S100A7, FLI1, DNAJA3, ANPEP, TRIB2, S100A8, MSLN, EFEMP1, NCAPG2, MSMB, ESM1, ASPM, BHLHE41, CYP4B1, SPC25, MRPL15,
KLK8, KHDRBS3, CCNB2, GLS, SHB, HLA-DQA1, MECOM, ADM, CLCA2, COL10A1, MFAP2, TOP2A, LRIG1, TUBB6, PXDN, PABPC4, CHST1, SH3BP4, CKS2, BBOX1, KLHL21, PODXL, MEIS2, DAB2, ORC1,
MAGEA6, TACSTD2, ACLY, MYOF, KRT6B, SERPINB5, TRAM1, PUF60, HACD2, FSCN1, SMYD2, COL8A1, MMP10, CHEK1, RGCC, TLE4, HLA-DMA, PRKD3, PRKCQ, SEMA3C, FBXO11, TGFBI, AQP3, LYPD1, HMGB3,
ZFP36L2, KRT6A, GATA3, WT1, RAB2A, AHNAK2, RACGAP1, PDIA3, VCAM1, LBH, SLFN12, STAP1, ST6GAL1, CTSC, CDT1, ASXL2, WASF1, ESPL1, SLIT2, EVI2A, MKI67, CD2AP, LRP12, IGLL1, KLK6,
MTHFD1, KRT5, MPO, CRYBG1, ARFGEF1, WASHC4, KIF23, CD34, IFI16, DSE, MRPL12, IVNS1ABP, IGFBP2, GRAMD2B, ZNF217, SLC18A2, MCTS1, OLR1, CA2, GABRE, ITGA4, WIPF1, EPHA3, KLK10, CCNE2,
NEDD4, MEX3D, GPSM2, HAS2, TRAF5, SMC1A, CAV1, PTPN14, BGN, KRT13, SPP1, ESYT1, GREM1, AMOTL2, RPS6KA2, PDZD2, KRT18, NETO2, CNOT4, ZNF395, MAT2B, NEK2, GINS4, FASN, LTBP2,
CD46, TOX, UBE3C, FBXO21, PCNA, CDH2, MUC16, FXYD5, RPL39L, FGFR3, SDC1, FZD6, SLC3A1, RPL10, SHROOM2, WDR76, JADE2, RAD23B, TM9SF3, LMNB1, CH25H, LOXL2, APEX1, TNC, MOXD1,
PDE2A, NUSAP1, CTNND1, MDFIC, EZR, KRT14, GLIPR1, CALR, PRDX2, NNMT, DLST, HSPA4, ENPP2, DTL, CDK2, ILF2, SPRR1B, TSPAN6, RAB5C, COL11A1, FCER1A, EIF5A, MCOLN1, ALCAM, SCD,
FABP6, GNAI1, FOXD1, CDH13, MSN, KCNK3, RIN2, SPRR3, TBL1XR1, GAS6, CELSR1, PDAP1, HAPLN1, CERS2, DPYD, SGK1, GUCY1A1, TNFRSF17, TFAP2C, KIF20A, DSP, RANBP9, PTPN13, CYCS, ST6GALNAC5,
MAGEA3, HS3ST3A1, FOLR1, SFTPD, ADIRF, DOK5, ACP5, MTX2, CEP55, AMIGO2, CARMIL1, PDS5A, BAALC, MCM4, PLXNA1, CNIH3, LOX, CENPF, LIMCH1

Down-regulated or lower (247):
FAXDC2 MX1 TRPM4 RTN2 CP CASQ2 AHSG SIRT3 MMP7 HAL PLD3 IGFBP6 CTSE HSPB8 PIK3R1 RELN BMP2 ACTC1 TYMP NRN1 CRISPLD2 UGT2B28 TNNC2 CA6 GPC3
MYO1F OLFM1 ISG15 MYL1 PHYH LAMA2 APOA1 RBFOX1 TGFBR3 KCND3 TMEM50B RNF103 ANKRD11 WDTC1 LXN STUB1 FGA CPE PDGFRL DMBT1 CKB RTN1 TMT1A UGCG KLF9
LTF PLN NCAM1 CILP ITIH2 RARRES1 PRUNE2 IL1RN STK10 FGL1 SULT1A1 G0S2 ARL6IP5 ST3GAL5 MICAL2 APOH C4BPB PTGDS LIPG CBS TENT5A GPM6B CTH AKR1B10 NFIB
TSPAN8 ABCA8 FAM107A SNAP25 DLK1 PEG3 RAP1GAP2 SLC16A6 ANO10 LAT2 SULT1A2 DES ORM1 TFF3 BEX1 LYZ APOD TTN TM4SF1 GSTM3 CTSH ENPP1 PON3 CXCL8 CCL5
HPGD ARHGAP26 RAP1GAP AGT ABHD3 ALDOC GATM ABHD2 SERPINF1 MXRA7 MTHFD2 AFP DCN SORBS1 ACTA1 HOMER1 ANK3 GYG1 CEACAM1 CACNA1A CALCA MGP TCN1 TXNIP PDZRN3
TNNC1 CYFIP2 IGF2BP3 SPARCL1 ATP1A2 EDNRB TESC INPP5A RPIA LSS RBP4 HMGCS1 NKG7 LGMN LRRC17 ABAT CLCA1 FABP7 OPHN1 PCP4 TLE2 PEG10 NID2 CST3 NAV2
DUOX2 NDRG2 GCNT3 STEAP1 GAS7 MAP2K6 TMEM158 ADGRG6 MB IFI44L PCSK6 CXCL5 COL6A3 PROS1 NOVA1 SPOP TLE1 ENO3 GPX2 BIRC3 MSX1 PF4 DMD OLFM4 PDLIM3
IFIT1 VNN1 CKM OSR2 IGSF1 PECR MTUS1 WFS1 FXYD1 CDKN1A SERPINA1 POLR2I CELF2 GNAO1 DDIT4 APOA2 IKZF1 WFDC1 MX2 CX3CR1 ALDH1A1 ACKR1 RASSF4 CDH1 SERPINA3
RELB REEP1 ENC1 RIMS3 HSD17B2 TUBB2B PADI2 SYT1 USP18 FN1 IFI6 TFF1 GOLGA8H ZIC1 IFI27 FHL1 APOB ARG1 CD14 LGALS3BP MT1F SOBP LCN2 F2RL1 SLN
PLXNC1 TAGLN3 FCGBP PKIG CAPN6 PLEKHB1 CRK ITGB2 AMBP MYBPC1 AGR2 UBE2G2 CTSK S100P IGFBP1 DNAJC12 C2CD5 MMP9 ACTN2 IDE TBL1X STC2
